Organism: Homo sapiens
Source: Harmonizome dataset LINCS L1000 CMAP Signatures of Differentially Expressed Genes for Small Molecules
Set type: small molecule perturbation
Association: gene-small molecule associations by differential expression of gene following small molecule perturbation
Measurement: gene expression by L1000 assay

Increased expression (4):
- HTRA1 (HtrA serine peptidase 1)
- CREB1 (cAMP responsive element binding protein 1)
- GPM6B (glycoprotein M6B)
- SCG5 (secretogranin V)

Decreased expression (2):
SPR, 1060P11.3

Set: BRD-K72420232_WZ-4002_A549_24_h_3.33_um
